Organism: Homo sapiens
Source: Enrichr library Table Mining of CRISPR Studies
Set type: hits from tables of published CRISPR screens

Genes (10):
GAPDH, FOXP3, CD25, PTPRC, IKZF2, PI16, TNFRSF1B, ICOS, IRF4, TNFRSF18

Gene list: Rt qpcr primer sequences, PMC6873431 (Table3)
Study: PMC6873431
